# TET1 KD MOUSE GSE26900 CREEDSID GENE 2146 DOWN

Organism: Mus musculus (genes given as human orthologs)
Source: ChEA3 benchmark signatures
Content: genes that go down after a single transcription factor is knocked out, knocked down or overexpressed (GEO study)

Genes (299):
ABHD17A ACTA2 ACTB ACTG2 ADK AKT1S1 ALYREF ANXA3 ANXA5 APRT ARGLU1 ARRDC4 ATP6V0E1 ATP6V1E1 BAX BEX4 BGN BOLA2 BSCL2 CBX3 CCDC86 CCN2 CCND1 CCT3 CCT8
CDKN1C CDT1 CEBPB CETN3 CHCHD4 CLDN6 CLNS1A CLPP COL5A1 COMMD4 COPS3 COX10 CRIP2 CYB5B DCTPP1 DDX39B DNMT3B DPPA3 DPY30 DTYMK DYNLL1 EEF1AKMT1 EEF1D EIF1 EIF2A
EIF3G EIF4A1 EIF4H EIF6 EMP1 ETF1 ETV2 EXT1 F2R FBLN2 FBXO15 FDPS FEN1 FIZ1 FKBP11 FKBP4 FKBP9 FTH1 G3BP1 GAB1 GADD45G GAR1 GARS1 GDF3 GET3
GFUS GJA1 GLRX5 GPX1 GSPT1 GSTM2 GSTO1 H2AC20 H2AC7 H2AZ1 H2BC7 H3-3A H3C6 H4C1 HINT1 HMGA1 HMGN1 HNRNPAB HNRNPM HSPE1 HYAL2 IFITM1 IFITM3 IGF2 IMMT
IMP4 IMPACT INHBA ISY1 JMJD6 JPT1 KRT8 KRTCAP2 LEFTY1 LEFTY2 LGALS1 LOX LSM5 LUC7L3 LYPLA2 MAF1 MAGED1 MAK16 MAPRE1 MAT2A MBD3 MCM2 MCM5 MCTS1 MGP
MIEN1 MNS1 MORF4L2 MRPL12 MRPL34 MRPL40 MRPL53 MRPS12 MRPS17 MRPS7 MT-CYB MT1A MTCH1 MTHFD2 MYL6 MYL9 NAA10 NAP1L1 NDUFA2 NFYC NGDN NHP2 NME1 NME2 NOP56
NOP58 NPM1 NPM3 NT5DC2 NUBP2 NUDC NUDT19 NUP210 ODC1 PABPN1 PCBP1 PCBP4 PDIA4 PDPN PFN1 PGP PHB2 PHF5A PHLDA2 PLA2G1B PLRG1 POLR1G POLR2H POLR2J POLR2L
POU3F1 PPA1 PPID PPIL1 PPM1G PPP1CA PPP1R11 PPP1R18 PPP2CA PPP4C PRDX2 PRDX4 PRELID3B PRMT1 PRMT5 PRNP PRPF19 PRPS1 PSMA2 PSMB1 PSMB10 PSMB3 PSMB4 PSMC3 PSMC4
PSMC5 PSMD1 PUF60 PYCR2 RAB11B RAB2A RALY RANBP1 RANGRF RBPMS2 RLIM RNF44 RPL10A RPL13A RPL23 RPL36AL RPL37 RPL41 RPL9 RPP25L RPS2 RPS27A RPS27L RPS3 RPS9
RRP12 RRP15 RRP9 RSL1D1 RSL24D1 RUVBL1 S100A11 SAE1 SBDS SCAMP4 SELENOS SERBP1 SERPINH1 SF3B5 SGK1 SLC25A5 SLC35A4 SLC7A3 SMN1 SNRPD2 SNRPG SNURF SOD1 SRM SRRT
SRSF1 SRSF9 SSU72 STAB1 STIP1 SUMO2 SYVN1 TATDN2 TBCB TBXT TCEAL8 TCF7L1 TET1 TFDP1 THAP11 THY1 TIMP1 TIMP2 TLK1 TMBIM6 TMEM126A TMEM238 TMSB10 TNFAIP1 TNFRSF12A
TPM1 TPM4 TRA2A TRAPPC4 TRH TRIM71 TRMT61A TUBA1A TWF2 TXNIP TXNL4A UBB UBE2L3 UQCRH VCP VIM WDR1 WDR74 YBX1 ZCRB1 ZMYND8 ZNRD2 ZSCAN10 ZYX
